CPC018 ASC 24H-triciribine-10.0
Homo sapiens, Enrichr library LINCS L1000 Chem Pert

Set type: genes differentially expressed after treatment with a drug or compound
Resource: https://clue.io/

Up-regulated or higher (60):
- ACAA2 (acetyl-CoA acyltransferase 2)
- ADIPOR2 (adiponectin receptor 2)
- AGO2 (argonaute RISC catalytic component 2)
- AHCYL2 (adenosylhomocysteinase like 2)
- AKAP13 (A-kinase anchoring protein 13)
- AKR7A3 (aldo-keto reductase family 7 member A3)
- ANKRD12 (ankyrin repeat domain 12)
- AP2S1 (adaptor related protein complex 2 subunit sigma 1)
- ARID1A (AT-rich interaction domain 1A)
- ASCC3 (activating signal cointegrator 1 complex subunit 3)
- B3GALT1 (beta-1,3-galactosyltransferase 1)
- BET1 (Bet1 golgi vesicular membrane trafficking protein)
- BLOC1S1 (biogenesis of lysosomal organelles complex 1 subunit 1)
- BNC2 (basonuclin zinc finger protein 2)
- C12orf43 (chromosome 12 open reading frame 43)
- CACTIN (cactin, spliceosome C complex subunit)
- CASKIN2 (CASK interacting protein 2)
- CD40 (CD40 molecule)
- CD81 (CD81 molecule)
- CENPN (centromere protein N)
- CEP104 (centrosomal protein 104)
- CLN3 (CLN3 lysosomal/endosomal transmembrane protein, battenin)
- COMMD4 (COMM domain containing 4)
- CYLD (CYLD lysine 63 deubiquitinase)
- DNAH17 (dynein axonemal heavy chain 17)
- DPT (dermatopontin)
- DTNA (dystrobrevin alpha)
- EHD1 (EH domain containing 1)
- EI24 (EI24 autophagy associated transmembrane protein)
- EIF1AX (eukaryotic translation initiation factor 1A X-linked)
- EP300 (EP300 lysine acetyltransferase)
- FXR1 (FMR1 autosomal homolog 1)
- GRWD1 (glutamate rich WD repeat containing 1)
- HAVCR1 (hepatitis A virus cellular receptor 1)
- HBB (hemoglobin subunit beta)
- HESX1 (HESX homeobox 1)
- ICAM3 (intercellular adhesion molecule 3)
- IGFBP3 (insulin like growth factor binding protein 3)
- IL17RC (interleukin 17 receptor C)
- INPP5D (inositol polyphosphate-5-phosphatase D)
- LOXL1 (lysyl oxidase like 1)
- MFSD1 (major facilitator superfamily domain containing 1)
- MYC (MYC proto-oncogene, bHLH transcription factor)
- NEUROG3 (neurogenin 3)
- NMT1 (N-myristoyltransferase 1)
- NPY4R (neuropeptide Y receptor Y4)
- NR2E3 (nuclear receptor subfamily 2 group E member 3)
- NRSN2 (neurensin 2)
- ODR4 (odr-4 GPCR localization factor homolog)
- P4HA2 (prolyl 4-hydroxylase subunit alpha 2)
- PAK4 (p21 (RAC1) activated kinase 4)
- PLPBP (pyridoxal phosphate binding protein)
- PPP2R5B (protein phosphatase 2 regulatory subunit B'beta)
- PVR (PVR cell adhesion molecule)
- RAB11FIP2 (RAB11 family interacting protein 2)
- RASGRF1 (Ras protein specific guanine nucleotide releasing factor 1)
- SPACA9 (sperm acrosome associated 9)
- SQSTM1 (sequestosome 1)
- ZNF148 (zinc finger protein 148)
- ZNF821 (zinc finger protein 821)

Down-regulated or lower (45):
- CPD (carboxypeptidase D)
- KLHL21 (kelch like family member 21)
- PLEKHH3 (pleckstrin homology, MyTH4 and FERM domain containing H3)
- CHD3 (chromodomain helicase DNA binding protein 3)
- ABCB6 (ATP binding cassette subfamily B member 6 (LAN blood group))
- ELK4 (ETS transcription factor ELK4)
- EPS8L2 (EPS8 signaling adaptor L2)
- ADRB2 (adrenoceptor beta 2)
- TDRD3 (tudor domain containing 3)
- PPP2R3C (protein phosphatase 2 regulatory subunit B''gamma)
- PPP1R14B (protein phosphatase 1 regulatory inhibitor subunit 14B)
- URI1 (URI1 prefoldin like chaperone)
- CTDP1 (CTD phosphatase 1)
- CEP76 (centrosomal protein 76)
- GADD45B (growth arrest and DNA damage inducible beta)
- FLJ42627 (uncharacterized LOC645644)
- ARFRP1 (ARF related protein 1)
- BCL2 (BCL2 apoptosis regulator)
- APOC4 (apolipoprotein C4)
- PLCE1 (phospholipase C epsilon 1)
- PTPN21 (protein tyrosine phosphatase non-receptor type 21)
- ASRGL1 (asparaginase and isoaspartyl peptidase 1)
- WDR83OS (WD repeat domain 83 opposite strand)
- CRELD1 (CRELD disulfide isomerase 1)
- ERAL1 (Era like 12S mitochondrial rRNA chaperone 1)
- RBM15B (RNA binding motif protein 15B)
- MYL9 (myosin light chain 9)
- PLSCR2 (phospholipid scramblase 2)
- STAT1 (signal transducer and activator of transcription 1)
- ASGR2 (asialoglycoprotein receptor 2)
- PAX4 (paired box 4)
- ADAMTS7 (ADAM metallopeptidase with thrombospondin type 1 motif 7)
- C1orf21 (chromosome 1 open reading frame 21)
- DSP (desmoplakin)
- SLC29A1 (solute carrier family 29 member 1 (Augustine blood group))
- PATJ (PATJ crumbs cell polarity complex component)
- HNRNPA3 (heterogeneous nuclear ribonucleoprotein A3)
- SNCA (synuclein alpha)
- EZH1 (enhancer of zeste 1 polycomb repressive complex 2 subunit)
- ARF3 (ARF GTPase 3)
- PDE4DIP (phosphodiesterase 4D interacting protein)
- CPPED1 (calcineurin like phosphoesterase domain containing 1)
- BRCA2 (BRCA2 DNA repair associated)
- ASS1 (argininosuccinate synthase 1)
- ASH1L (ASH1 like histone lysine methyltransferase)
